Set: MAP2K1 DRUGINHIBITION MOUSE GSE39984 SAMPLE 1944
Species: Mus musculus
Database: KEA3, kinase perturbations GEO library
Content: genes that change after a single kinase is perturbed (GEO study)

Genes (308):
Pdgfra, Rack1, Ereg, Nhp2, Ucn2, Cct5, Anxa7, Angptl2, Tes, Gm7334, Arpc2, Map2k3, Pcolce2, Id3, Cxxc5, 2410006H16Rik, Rps23, Slc7a1, Ccl8, Hprt1, Ccn2, Ackr3, Gas5, Arf6, Cct2,
Timp3, Socs5, Syde2, Dusp6, Slc6a8, Fads3, Tnnt2, Cstb, Rnf149, Aig1, Tyrobp, Jag1, Mir100hg, Kcnn4, Atp6v0c, Emp1, Eif3g, Nav3, 5830408B19Rik, Tomm20, Ghitm, Ubash3b, Apex1, Egr1, Nes,
Nme2, C1qc, Ctss, Snhg6, Rpl13a, Crlf1, Pus7, Lyz2, Id1, Ywhag, Rpl36a, Pfdn4, Lgals3, Cox5a, Septin9, Igfbp4, Cspg4, Eid2, Flt1, Tnfaip2, S100a3, Atf4, Klk8, Nckap1, Acsl5,
Emp3, Abl2, Rhob, Hmga1b, Areg, Plat, Sertad1, Gpx1, Chchd2, Ano6, Slc14a1, Cxcl13, Slc7a5, Spp1, Niban2, Acot7, Psma2, Ifitm3, Phlda3, Socs2, Atp1a1, Igkv6-23, C1qbp, Fem1b, S100a16,
Ppa1, Actr2, Cox7a2l, Crabp1, Nfkbia, Fau, Frmd4a, Hsp90ab1, Cdkn1a, Mmd, Hspd1, Ccl9, Cdkn2b, S1pr3, Klf4, Apoe, Tpst2, Mdh2, S100a10, Rpl38, Eps8, Slc2a3, Rps18, Fcgr3, Tsc22d1,
Anxa1, Rpl28, Trf, Myc, Dusp4, Slc3a2, Tafa5, Sh3kbp1, Gng11, Rps18-ps6, Eef1e1, Tspo, Itpripl2, Ctsd, Nefl, Sdc4, Dhh, Psmd14, Lrrfip1, Rps19bp1, Dusp2, Rpl6, Itga7, Phlda1, Pde3b,
Hint1, Fxyd5, Igfbp3, Noct, Atp5mc3, Rars1, Arpc3, Pold4, Sgk1, Slc20a1, Zfas1, Pkm, Wfdc17, Rdh10, Bhlhe22, Pla2g7, Glrx5, Ckb, Gm10269, Asns, Ugt1a10, Pkp1, Eif2s2, Vdac2, Sin3b,
Pfn1, Eif1a, Bmp2, Acp5, Gm10221, Mgp, Ecm1, Gzme, Stmn2, Tmsb4x, Gda, Ccl6, Lyz1, Eif4a1, Npc2, Rpl36al, Lars1, S100a6, Cycs, Lgr6, Mrc1, Vasn, Lbhd2, Fat1, Sdc1,
Bag3, Gnl3, Timp1, Maff, Nars1, Rps14, Micall1, Clic1, Rnd3, C1qa, Rpl13, Ier3, Gzmd, Psmb5, Reln, Rhoq, Rpl32, Tmbim1, Timm23, Prl2c3, F2r, Sfrp4, Rpl18, Aldh1a3, Ngef,
Rpl12, Arl6ip5, Piezo1, Axl, Myl12a, Adgre5, Dap, Hsd17b12, Dlk1, Abhd2, Xpot, Cxcl14, Tm4sf1, Klk6, Oaf, Dusp5, F13a1, Upp1, Tomm22, Nt5e, Srgn, Ctsl, Imp3, H2-Aa, Phc2,
Egr2, Bhlhe40, LOC100503055, Set, Errfi1, Pgk1, Gars1, Hbegf, Mcfd2, Nppb, Ubald2, Nefm, LOC100048552, Eif3l, Rps7, Tars1, Rpl19, Fbl, Neat1, Eif4ebp1, Rpl27a, Nol12, Cd44, Inhba, Mt2,
Atp5f1a, Rpl17-ps10, Rps19, Actr3, Sema7a, LOC630855, Fth1, Polr2g, Pnp, Rap1b, Esd, Csrp2, Mid1ip1, Prkg2, Ctsk, Ccnd1, Rps5, Cct7, Cct6a, Myadm, Mmp9, Fbln2, Tnfrsf12a, Klf10, Tgfbi,
Frmd8, Mmp13, Cnih1, Egr3, Hmga2, Smoc2, Rpl34, Ank
